Organism: Homo sapiens
Source: Harmonizome dataset CMAP Signatures of Differentially Expressed Genes for Small Molecules
Set type: small molecule perturbation
Association: gene-small molecule associations by differential expression of gene following small molecule perturbation
Measurement: gene expression by microarray

Increased expression (99):
AAMDC, ABHD17B, ADAM22, ADAMTS12, ALDH2, ATG10, ATP10B, BAZ2A, BTF3P11, BUB1, C4BPA, CBLIF, CDC14A, CLCN4, CPA4, CPLANE1, CSNK1G1, DCBLD2, DLC1, DMP1, DYNC1LI2, EDN1, ELAVL2, ENOX2, EPYC,
ERN1, FBXO2, FBXW10B, FGD1, FGF18, FHL1, FOXG1, GARNL3, GFI1, GNA15, GP9, GPRC5D, GSK3A, HBEGF, HIPK3, HPX, HTR3A, ICOSLG, IL18, ITGA8, KANSL1L, KCNH2, LLPH, LMAN1, LMNB1,
MAPT, MDM2, MDM4, MED28, METTL16, MRPL41, MTRF1L, NF1, NRL, NTRK2, OCLM, PARD6B, PAWR, PBXIP1, PCDH7, PDPR, PHTF2, PIK3IP1, PLXDC1, PRKACA, PSG5, PTBP3, PTCRA, RAB6A, RB1,
RGS14, RIMS3, RRBP1, RRP8, S100A7, SERPINB5, SLC6A6, SP1, STAB2, STAC, STAT2, STK3, SYNC, TAF9B, TAS2R1, THOC5, TM4SF4, TMEM45A, TRIM10, TRPC1, TSC22D4, VPS13B, ZNF235, ZNF639

Decreased expression (97):
- CHRNB1 (cholinergic receptor nicotinic beta 1 subunit)
- APLP1 (amyloid beta precursor like protein 1)
- TTLL1 (TTL family tubulin polyglutamylase complex subunit L1)
- CD83 (CD83 molecule)
- STAG3 (STAG3 cohesin complex component)
- ITGA3 (integrin subunit alpha 3)
- NDUFAF5 (NADH:ubiquinone oxidoreductase complex assembly factor 5)
- CLEC7A (C-type lectin domain containing 7A)
- KCNMB1 (potassium calcium-activated channel subfamily M regulatory beta subunit 1)
- EGFL7 (EGF like domain multiple 7)
- AMH (anti-Mullerian hormone)
- ELP6 (elongator acetyltransferase complex subunit 6)
- B3GALT4 (beta-1,3-galactosyltransferase 4)
- GJA9 (gap junction protein alpha 9)
- C1orf105 (chromosome 1 open reading frame 105)
- TMEM53 (transmembrane protein 53)
- YOD1 (YOD1 deubiquitinase)
- GPR153 (G protein-coupled receptor 153)
- FKRP (fukutin related protein)
- SOX12 (SRY-box transcription factor 12)
- TSPAN5 (tetraspanin 5)
- MED9 (mediator complex subunit 9)
- TPCN1 (two pore segment channel 1)
- MYLK (myosin light chain kinase)
- LOC202181
- ANKEF1 (ankyrin repeat and EF-hand domain containing 1)
- UPK2 (uroplakin 2)
- EVPL (envoplakin)
- HMOX1 (heme oxygenase 1)
- PADI1 (peptidyl arginine deiminase 1)
- EDAR (ectodysplasin A receptor)
- RALGPS2 (Ral GEF with PH domain and SH3 binding motif 2)
- NALF2 (NALCN channel auxiliary factor 2)
- ARHGEF10L (Rho guanine nucleotide exchange factor 10 like)
- TRPV1 (transient receptor potential cation channel subfamily V member 1)
- WDR62 (WD repeat domain 62)
- CLIC2 (CLIC family member 2)
- ZNF778 (zinc finger protein 778)
- TEP1 (telomerase associated protein 1)
- MMP15 (matrix metallopeptidase 15)
- PRSS53 (serine protease 53)
- SIPA1 (signal-induced proliferation-associated 1)
- VASH1 (vasohibin 1)
- CEL (carboxyl ester lipase)
- DRD1 (dopamine receptor D1)
- S100A2 (S100 calcium binding protein A2)
- C22orf46P (chromosome 22 open reading frame 46, pseudogene)
- GSPT2 (G1 to S phase transition 2)
- CORO7 (coronin 7)
- NKAIN1 (sodium/potassium transporting ATPase interacting 1)
- KCNF1 (potassium voltage-gated channel modifier subfamily F member 1)
- TMEM120B (transmembrane protein 120B)
- PLA2G1B (phospholipase A2 group IB)
- PLAT (plasminogen activator, tissue type)
- TGFB1I1 (transforming growth factor beta 1 induced transcript 1)
- DSPP (dentin sialophosphoprotein)
- NUPR1 (nuclear protein 1, transcriptional regulator)
- TMEM121 (transmembrane protein 121)
- KREMEN2 (kringle containing transmembrane protein 2)
- CAPN15 (calpain 15)
- PCDHGA8 (protocadherin gamma subfamily A, 8)
- ANP32A-IT1 (ANP32A intronic transcript 1)
- CLCN6 (Cl-/H+ antiporter 6)
- CTAGE9 (CTAGE family member 9)
- HCG4 (HLA complex group 4)
- GINS4 (GINS complex subunit 4)
- ACSF2 (acyl-CoA synthetase family member 2)
- GUSBP3 (GUSB pseudogene 3)
- SEMA4A (semaphorin 4A)
- AKR1B1 (aldo-keto reductase family 1 member B)
- NOS1AP (nitric oxide synthase 1 adaptor protein)
- ZNF747 (zinc finger protein 747)
- FFAR2 (free fatty acid receptor 2)
- SUZ12P1 (SUZ12 pseudogene 1)
- AMPD1 (adenosine monophosphate deaminase 1)
- PGR (progesterone receptor)
- CNR2 (cannabinoid receptor 2)
- XAB2 (XPA binding protein 2)
- NME5 (NME/NM23 family member 5)
- DVL1 (dishevelled segment polarity protein 1)
- ZNF862 (zinc finger protein 862)
- ROBO3 (roundabout guidance receptor 3)
- IFT140 (intraflagellar transport 140)
- ARPIN (actin related protein 2/3 complex inhibitor)
- ZNF652 (zinc finger protein 652)
- HPN (hepsin)
- ATAT1 (alpha tubulin acetyltransferase 1)
- FLCN (folliculin)
- HIVEP3 (HIVEP zinc finger 3)
- NAA80 (N-alpha-acetyltransferase 80, NatH catalytic subunit)
- NNAT (neuronatin)
- LINC01587 (long independently transcribed non-coding RNA 1587)
- PCOTH (prostate and testis expressed opposite C1QTNF9B and MIPEP)
- NALF1 (NALCN channel auxiliary factor 1)
- CD8A (CD8 subunit alpha)
- H1-4 (H1.4 linker histone, cluster member)
- DEF6 (DEF6 guanine nucleotide exchange factor)

Gene list: karakoline-4763
